# CPC014 A375 6H-a-275-10.0

Organism: Homo sapiens
Source: Enrichr library LINCS L1000 Chem Pert
Set type: genes differentially expressed after treatment with a drug or compound
Resource: https://clue.io/

Up-regulated or higher (53):
DPF2, RREB1, KAZN, IL16, BMAL1, NQO2, CCDC91, ARHGAP12, NR2F6, RHOV, PNLIPRP2, NR0B2, ATP6V1D, NRTN, BAZ2A, PODNL1, IFNA2, KLC2, ST3GAL6, RFPL2, CDKL3, NRSN2, CNOT3, CNOT8, MNAT1,
REEP4, CACNA1G, PTK2B, OTOF, PSMF1, PKP3, ARFGAP1, CXCR5, AGL, RPA1, ADRA1A, IFI44L, ATXN7L1, STX1A, PKLR, APEH, DNAH3, CPSF7, ARHGEF7, FAM234B, RFX1, CYP3A43, LHCGR, NPEPL1, IGLV6-57,
BICD1, CBLL1, ANKRD2

Down-regulated or lower (33):
ACAA1, APOA1, ARHGAP15, ATP6V0A2, CACNA1I, CALU, CASKIN2, CDK5R1, CEP164, CFAP68, CHD3, CHL1, CSF2RA, CUL4B, CYLD, DNPH1, DPY19L2P2, DRAM1, DSP, ELK4, GABRQ, GAS2, GATA3, GJB3, IL6ST,
KNOP1, LINC00588, MACF1, MTCL1, PWP1, RAB3GAP2, SESN1, STX4
